Organism: Homo sapiens
Source: Enrichr library Sciplex Drug Perturbation Signatures 2025
Set type: genes differentially expressed after treatment with a drug or compound
Resource: https://jaspar.elixir.no/

Up-regulated or higher (500):
ANKRD11 TRIM28 CYP24A1 RNF13 SVIL PALLD ST6GAL2 PARD3 MAP2K2 WDR62 IGSF11 BAZ1B RAN CHCHD3 PRKCE NAA15 MRPS5 SDK2 CALM1 AKR1C3 RAB10 FIRRM SRSF3 CMC2 UGDH
NHP2 SEMA3A PHF14 KDELR2 GTF2E2 COL27A1 FADS2 POLR3A ENO1 ANKRD26 RPL4 STAT1 UBR4 PTGES2 MYCBP2 CNOT10 KIF20B HDGFL3 PPM1G PRKDC TUBGCP2 SYNE2 CEACAM6 DOCK1 DNAJC2
PDE10A MFSD11 RFX3 B4GALT1 RBBP7 RDX HDAC4 PANK2 ATP5MG ANKRD17 KRT81 ASPH ANLN SMYD3 LSM14A DHX15 NCAPG2 HFE SLC7A1 SH3RF2 FBXL3 KDELR1 LMNA ARIH2 CCND1
LMNB2 S100A10 ATXN2 GDI2 DPP9 HACL2 SMC4 KPNB1 EEF1D TXNRD1 BAD IL18 PFN1 HNRNPK SAR1B ARB2A MAP1B RDH11 PRRC2B POLA1 AURKA ADCY7 TOPBP1 ADCY8 NAMPT
POLR2B NTRK3 TOP2A NEIL3 ANKLE2 POLE KIF3C ATAD5 MTIF2 TEX10 XRCC4 CSNK1A1 ASTN2 SOAT1 CLOCK CHAF1A CLPTM1 BICD1 SPTBN1 MORC4 ZNF367 NFIB MELTF DLGAP3 SMIM44
SFXN1 EREG FAT1 ATP2C1 AKR1C2 SH3KBP1 SRC SCARB2 RALGPS2 FBXO17 CDC27 MCCC1 POLR2L RBBP5 HELLS LTAP1 DSPP MEGF8 TMEM120B MRTFB NLK SRRM2 PARPBP ACTR2 KIF23
WDHD1 SRGN RNF111 ATAD2 MED13L CENPP KRT7 EMC10 TET3 UNC45A WWC1 IFT54 PSMD3 BCL2L1 MYEOV PDE3A PLP2 CACNA2D1 PPP2R5E TMTC2 MCM4 GINS1 KPNA2 PNN RAB33B
LARGE1 DST CCT7 BRAF ANP32A RYBP PRDX1 HDAC8 CCDC18 HECTD4 RPN1 TUBB MYO19 FUBP1 RBM15 YLPM1 DNM1 WNK1 FASN ABTB3 EXOC4 SGMS1 ACTG1 TPM3 RPS19
FAM120C LRRFIP1 PTRH2 GALNT14 NIN SPATS2 PCDHB16 EPRS1 FLNA NSD2 TBX18 TMTC3 EPB41L1 ROCK2 KYNU KRT8 RNF167 GPATCH4 CEP128 XPO7 SET NRCAM RHOC NOC3L CADM1
NUSAP1 CTNNA3 UBR3 TLN1 LIN9 SRBD1 CREB1 SLC7A6 FIGN TTC7A DOCK10 TARS1 PRC1 LMAN2 IPO9 AREG RPL5 PTPRJ CTCF CAMK2N1 MBNL1 S100A6 IGF2R CRIM1 BUD23
OSTC LDHA ABCC2 YWHAB SNRPB KTN1 ENAH HNRNPF XRCC6 COPB1 LMBR1 SCAF4 KIF24 FAM13B MGST1 ANXA1 TK1 NUDT5 POLR1A PACSIN2 FAM120A NUMB BRCA1 ZRANB3 GCLM
MRPS34 CLIP1 TUBA1B RPL12 RAD21 ATP5F1B ANO6 VRK1 CMC1 ADIPOR2 ELP4 EXT1 PCDH9 CENPF CAMK2D PCNA HNRNPR ATP5MF FOXM1 GPATCH8 ACTN4 MYO10 BLTP2 VPS13B PPP2R1A
HJURP SELENOI IKBKB EPN1 HSPD1 HSP90AB1 UBE2E2 LCLAT1 ARID2 FBXO46 RFWD3 CLTC RPL7A PRKD1 H3-3B BDP1 KNTC1 MZT2B CLSPN NR1H2 TANC1 PCNX1 HDLBP UHRF2 H2AZ1
DSTN CEP104 MKI67 YTHDC2 ZMYND11 NCEH1 USP8 EZH2 FLII UPF2 GNPDA1 FTH1 MPG PLD5 MACROH2A1 PKM LAMC1 NUP58 AHNAK NPAS2 SKA2 RCC2 SLC44A1 GAPDH CCNT1
CERT1 ATP5MC2 CYBA CYRIB GPX2 DICER1 CUEDC1 ZNF106 ZMIZ1 SND1 USP24 NUP205 JAK1 SEMA4B EXO1 DNMBP UBL4A TBC1D16 LIN52 SRSF10 SLMAP MCFD2 ATP2A2 AOPEP GLI2
PLOD1 DNAJC1 RPL31 SPAST AKR1B10 CDC6 SPICE1 MRPS18B FANCA EIF5AL1 MOGS NCOR1 POC1B TMPO DLG1 MDM2 KLHDC4 TENM3 RAB35 RPS21 ANKRD28 TNPO1 ZBTB20 SERBP1 CALM2
ARSL ITGB1 PRKAG1 H4C3 LDLR CTNND1 MFF HNRNPA1 EGFR SNX9 USP9X EBF1 GGNBP2 CPSF7 S100A4 ACACA SCD C2CD3 HSP90AA1 KIF5B EIF2B1 FLNB EIF3A GPRC5A TEAD1
MRTFA CCT3 GPC1 ALDH3A1 RNASE12 ANXA2 SYCP2 CCDC14 CENPK STT3B LRIF1 TENT2 SLCO3A1 KAT6B TOP2B CANX HSP90B1 PDE4B PTK2B TM4SF1 SACS RSL1D1 CHD4 NQO1 NHSL1
REPS1 ARMH3 SEC16A TKT GJD3 LRRFIP2 CADM2 ZWILCH EVL CHLSN FAM168A SEC13 E2F3 SLC3A2 BRCA2 SAMD5 OAZ1 EIF4G1 TFDP2 FTL RIC8B PJA2 DNA2 CLIC1 CSE1L
SCRIB EIF2AK2 ALDH3A2 ADAM17 GULP1 IL17RA ITPRID2 EIF3H RBMS2 KRT18 FANCI THRAP3 SLC7A11 UBB IBTK CLEC16A URI1 RPS14 DYRK1A GCLC ALDH1A1 SLC7A5 IPMK UTRN MMS22L

Down-regulated or lower (500):
LYRM2, AGAP1, RFX7, RNASE1, BAZ1A, FN1, MPZL1, CTTN, FILIP1, RILPL1, FHIT, ZNF518A, CIAPIN1, BCAS1, GPCPD1, GABRB3, PRAG1, TCF12, RPS11, CORIN, ESYT2, COPA, RBM6, MAP4K5, PAPPA,
AGO3, GLIS3, MYO1D, NIPBL, IRS2, GRB10, PTCD3, RPS6KA3, PDE4D, TNPO3, EFNA5, FOXO3, KLF5, DIS3L2, GMDS, AMBRA1, LIMCH1, KNOP1, TC2N, TMEM87B, GALM, DHRS3, TP63, MACROD2, CYB5B,
TMEM87A, DNPEP, ASH1L, BAG1, WWOX, SLC35F5, STRN, TRIO, FOXP1, EPS8, MBTD1, IMMP2L, ZSCAN5A, EIF3B, USP36, ADCY9, NGLY1, MSI2, MVP, SEC24A, MBTPS2, UACA, CD44, AGFG1, SOCS6,
CERS6, TAOK1, EXOC6, ARHGEF28, WASHC4, FBXL17, SCAF11, TNS3, BRWD1, MUC5B, FBXL20, NR3C1, ZNF609, DCTN2, KHDRBS1, GBE1, JMJD1C, TFAP2A, PPP6R2, HNRNPC, ARHGAP12, LARP4B, CNOT4, SHANK2, FAF1,
MYO9B, UBA2, PDE7A, DUSP16, BTAF1, NEDD4L, RORA, UTY, LRMDA, PDIA4, KDM5B, STK24, TANC2, PDXK, CWF19L1, SCARA5, YWHAZ, PCBP2, CPLX2, C2CD5, UBE4B, CSNK1D, LARS2, ZCCHC7, WWTR1,
RUNX1, DDX17, MTDH, FBXW4, ARHGAP26, KDM5A, ERICH1, ATXN7L1, PSMF1, SLC2A3, PROS1, KPNA3, TMEM65, DOCK5, ZFP14, CPPED1, MAPK6, RARRES1, SEC14L1, WDFY3, VWA8, UBAP2, CTNNA1, RAP1B, WARS1,
MYO6, MNAT1, AP1S3, USP15, HECW1, RPS6KC1, RTN4, MAP3K20, SCMH1, AHI1, UNK, COBLL1, RPH3AL, TRPC4AP, UBXN4, ATP9B, ANXA7, RIN2, FOSL1, UCHL1, DCAF7, AKAP13, ZNF169, RHPN2, SLC25A43,
SLC9A8, PTPN12, BTBD9, FNDC3B, PTAR1, PRKCA, TMEM205, LASP1, LMTK2, PRKD2, RC3H1, ZSWIM6, IARS1, FOXK1, PLA2R1, APPBP2, KDM2A, TTL, PTPRS, PPM1A, PRKCI, FGA, CNTNAP3B, NUFIP2, ARL15,
EIF2S1, MAGT1, TCF7L2, LAPTM4B, SLC6A6, FGG, RNF168, TRIP4, RALGAPB, ATP1B1, OPHN1, DIAPH2, RNF213, SYNE1, PTMS, BAIAP2L1, LDLRAD4, ZNF281, TNFSF15, PATJ, CUX1, TBC1D9B, LRPPRC, CPNE8, UBE2N,
SQSTM1, TFF1, SPAG9, TCP11L1, FOXO1, LNPEP, DHX57, ELF2, DNAJB6, RPL28, SLC39A9, FAM168B, SLC38A2, DAPK1, EHBP1, CLNS1A, NCOA3, SLC23A1, TMEM248, NR4A1, PIAS1, KAT6A, THSD4, NRG1, AVL9,
MUSK, RPL30, UTP6, UEVLD, TMEM245, MCU, LRP10, NT5C3A, PIK3C3, ERC2, FNBP4, RPL13A, PLCB1, KANSL1, CRLF3, RSRC2, COG7, UBP1, SMOX, CBFA2T2, SETDB1, AXL, WIPF2, CTSL, RAPH1,
PDCD6IP, CP, GATAD2B, ARHGAP5, GOLM1, MTUS1, TMEM156, RPLP2, MYO1E, LPGAT1, BCAS3, CAPZB, GTF3C2, SRPK2, RBM39, SEC11A, CNTN1, ANK3, APP, RBM33, QRICH1, ASAP2, HACD2, FBXL18, SMOC1,
DYNC1H1, THSD7A, INO80, MKLN1, AGR2, RETREG3, ITGB5, TTC19, NPEPPS, CCAR1, RAB1A, BUB1, FMNL2, RNASE3, PPP4R3A, SETBP1, VDAC2, SNX5, HOOK3, NRDC, ANKS1B, BIRC6, REEP3, DNAAF9, SLC67A1,
TAOK3, PDE8A, OSBPL10, TMED10, LONP2, SERPINA2, MLPH, PICALM, MYO18A, WDR44, EML4, ANKRD30A, ZBTB4, VPS13C, SERINC5, SLC12A2, SMIM14, PLPP1, SNX4, PHGDH, LMO7, NBEA, KIF13B, BICC1, PHACTR2,
PPP2R2A, OSBPL9, DNAJC22, ARHGEF12, CACNA1D, COX7C, NDE1, RAB6A, PPP4R1, SMAD2, GRB14, TOP3A, UBE2D2, YIPF4, NSD1, KLF13, BMPR1B, TPD52, SYAP1, WAC, FCGBP, CREB3L2, SESTD1, FBXO11, UBR5,
RBBP8, UBE3C, NFAT5, AHCTF1, GSK3B, IGFBP4, RRAS2, GRAMD1A, MYO15B, PTGR1, DCAF1, TCEA1, HSPA9, ABLIM1, PAWR, CSPP1, PYGL, BSG, MUC5AC, CD46, DIAPH1, CNTROB, IDI1, HM13, FCHSD2,
TGOLN2, ARTN, SLC22A23, MEIS2, TACC1, FTO, SEC31A, TACC2, NTN4, CATSPERB, SEPTIN7, RNF43, PKP4, ANKRD44, NR1D2, TPX2, MSRA, PUM2, XBP1, DGUOK, RPL38, SKIL, TMCO1, MISP, TCF25,
CRADD, PPARG, CMTM8, SH3RF1, RPTOR, SLC22A3, IQCK, BCL7C, ABCC4, ARIH1, PCED1B, UBXN2A, MORF4L1, ECPAS, LPP, GPAA1, CDK12, BTBD7, GOLGB1, TFPI, GCC2, CRK, MAML3, TTC6, RAD51B,
DHX32, PLAUR, NPLOC4, CSNK2A2, TMEM41B, SUZ12, AKR1C1, NEK9, PCYOX1, CLU, NBEAL1, RPL19, CTSD, SINHCAF, ANKMY2, ETF1, DENND5B, TJP1, COL4A5, RPS17, RUFY2, CPLANE1, MTHFD2L, SLC4A7, SIPA1L3,
INTS6, OGA, RBM47, EXOC6B, ZNF638, NBDY, FBXO42, RHOBTB1, CA12, HIP1, ITFG1, DOP1B, TRAPPC9, TNRC6B, FAM107B, RICTOR, KIFC3, KCNT2, DDOST, PTPRK, NOL10, CACNG8, PTK2, PER2, ABCC3

Gene set: A549 THIOTEPA 10NM 24H
